# NVP-BHG712_Hs 766T

Organism: Homo sapiens
Source: Harmonizome dataset Tahoe Therapeutics Tahoe 100M Perturbation Atlas
Set type: drug perturbation
Association: gene-drug perturbation associations by differential expression of gene following drug perturbation
Measurement: gene expression by RNA-seq

NVP-BHG712 perturbation in Hs 766T cell line (Tahoe Therapeutics)

Increased expression (100):
CD55, TIMP3, PALM2AKAP2, SLC35F3, PLEC, PDE4D, LMO7, LOC112694756, PDLIM5, PODXL, B2M, MTSS1, FTH1, IFITM1, KCNMA1, IL1RAPL1, HSP90AA1, IFITM3, ALCAM, RPS3, SULF2, ST3GAL6, MT2A, RASAL2, RPL37,
RPL35A, GRB10, BCAR3, LAMA5, RPS19, LAMC2, HERC4, KIAA1671, HSPG2, ANO1, LRRFIP1, AKAP13, INTS6, EXT1, GBE1, PRSS23, PALLD, RPS12, TMSB10, HLA-B, FTL, RPS4X, HDAC9, HMGA2, RACK1,
ABTB2, NFATC2, AMOTL1, MAP4K4, RNF217, NCOR2, RIGI, SRRM2, EFNA5, ACTN4, RABGAP1L, MT1E, LDHA, RPLP1, EEF2, CALB1, RPL34, CD44, RPL36, IFI44L, MPRIP, KLF5, HIVEP3, EGFR, FLNA,
ZMIZ1, HSPA8, TBC1D8, SQSTM1, EGR1, ANXA2, PLXNA2, IFI6, PPP1R15A, IFI27, MACF1, GNPDA1, HIVEP2, AGO2, ACTN1, TINAGL1, AHNAK2, RPL31, RPS13, IGFBP6, PLS3, RPL35, HLA-E, HLA-C, HELZ2

Decreased expression (100):
- NAMPT (nicotinamide phosphoribosyltransferase)
- GAPDH (glyceraldehyde-3-phosphate dehydrogenase)
- CLU (clusterin)
- RBM39 (RNA binding motif protein 39)
- ANLN (anillin, actin binding protein)
- MEF2A (myocyte enhancer factor 2A)
- CUL4B (cullin 4B)
- GOLGA4 (golgin A4)
- TRIO (trio Rho guanine nucleotide exchange factor)
- ITCH (itchy E3 ubiquitin protein ligase)
- HSP90B1 (heat shock protein 90 beta family member 1)
- ARL6IP1 (ARL6 interacting reticulophagy regulator 1)
- ERC2 (ELKS/RAB6-interacting/CAST family member 2)
- OGA (O-GlcNAcase)
- NDRG1 (N-myc downstream regulated 1)
- GPRC5A (G protein-coupled receptor class C group 5 member A)
- ITGA2 (integrin subunit alpha 2)
- KMT2E (lysine methyltransferase 2E (inactive))
- MYOF (myoferlin)
- FLNB (filamin B)
- KDM3A (lysine demethylase 3A)
- TOP2A (DNA topoisomerase II alpha)
- H1-0 (H1.0 linker histone)
- CANX (calnexin)
- COPB1 (coat protein complex I subunit beta 1)
- ANKRD33B (ankyrin repeat domain 33B)
- ZNF292 (zinc finger protein 292)
- ARFGEF2 (ARF guanine nucleotide exchange factor 2)
- SUCO (SUN domain containing ossification factor)
- PTMA (prothymosin alpha)
- CTNND1 (catenin delta 1)
- MINDY2 (MINDY lysine 48 deubiquitinase 2)
- DSTN (destrin, actin depolymerizing factor)
- TPX2 (TPX2 microtubule nucleation factor)
- DHRS3 (dehydrogenase/reductase 3)
- SPAG9 (sperm associated antigen 9)
- TNFRSF10D (TNF receptor superfamily member 10d)
- PGK1 (phosphoglycerate kinase 1)
- NUCKS1 (nuclear casein kinase and cyclin dependent kinase substrate 1)
- RICTOR (RPTOR independent companion of MTOR complex 2)
- RLF (RLF zinc finger)
- SBF2 (SET binding factor 2)
- RPS2 (ribosomal protein S2)
- BCL2L1 (BCL2 like 1)
- NPM1 (nucleophosmin 1)
- PPFIBP1 (PPFIB scaffold protein 1)
- POLR2A (RNA polymerase II subunit A)
- KDM6A (lysine demethylase 6A)
- KIAA1217 (KIAA1217)
- WASF2 (WASP family member 2)
- PDK3 (pyruvate dehydrogenase kinase 3)
- NPEPPS (aminopeptidase puromycin sensitive)
- COG5 (component of oligomeric golgi complex 5)
- NR3C1 (nuclear receptor subfamily 3 group C member 1)
- PLEKHA1 (pleckstrin homology domain containing A1)
- TAF1D (TATA-box binding protein associated factor, RNA polymerase I subunit D)
- PLAT (plasminogen activator, tissue type)
- NCOA3 (nuclear receptor coactivator 3)
- SEC31A (SEC31 homolog A, COPII component)
- ACBD3 (acyl-CoA binding domain containing 3)
- PDLIM1 (PDZ and LIM domain 1)
- MARCHF6 (membrane associated ring-CH-type finger 6)
- YBX3 (Y-box binding protein 3)
- ARHGAP29 (Rho GTPase activating protein 29)
- BRWD3 (bromodomain and WD repeat domain containing 3)
- AP3B1 (adaptor related protein complex 3 subunit beta 1)
- BZW2 (basic leucine zipper and W2 domains 2)
- CBFA2T2 (CBFA2/RUNX1 partner transcriptional co-repressor 2)
- SKIC3 (SKI3 subunit of superkiller complex)
- ESYT2 (extended synaptotagmin 2)
- METTL15 (methyltransferase 15, mitochondrial 12S rRNA N4-cytidine)
- KTN1 (kinectin 1)
- ARID4B (AT-rich interaction domain 4B)
- PJA2 (praja ring finger ubiquitin ligase 2)
- EMP1 (epithelial membrane protein 1)
- CALU (calumenin)
- FNIP1 (folliculin interacting protein 1)
- PNISR (PNN interacting serine and arginine rich protein)
- P4HA1 (prolyl 4-hydroxylase subunit alpha 1)
- PDGFB (platelet derived growth factor subunit B)
- HP1BP3 (heterochromatin protein 1 binding protein 3)
- RIN2 (Ras and Rab interactor 2)
- CENPF (centromere protein F)
- NKTR (natural killer cell triggering receptor)
- LMAN1 (lectin, mannose binding 1)
- SRP54 (signal recognition particle 54)
- DLG1 (discs large MAGUK scaffold protein 1)
- CD99 (CD99 molecule (Xg blood group))
- LUC7L3 (LUC7 like 3 pre-mRNA splicing factor)
- RNF19B (ring finger protein 19B)
- COPA (coat protein complex I subunit alpha)
- COG6 (component of oligomeric golgi complex 6)
- ALDH3A1 (aldehyde dehydrogenase 3 family member A1)
- PIK3C2A (phosphatidylinositol-4-phosphate 3-kinase catalytic subunit type 2 alpha)
- CKAP5 (cytoskeleton associated protein 5)
- HELZ (helicase with zinc finger)
- ASPH (aspartate beta-hydroxylase)
- WSB1 (WD repeat and SOCS box containing 1)
- KDM5B (lysine demethylase 5B)
- CKAP2 (cytoskeleton associated protein 2)
